Organism: Homo sapiens
Source: Enrichr library Drug Perturbations from GEO
Set type: genes differentially expressed after treatment with a drug or compound
Resource: http://www.ncbi.nlm.nih.gov/geo/

Up-regulated or higher (331):
VPS25 PRXL2B RPS23 MT2A ZNF385A PPIA MRPL3 CISD1 RPL30 ATP5MC1 RTL8C ARL6IP5 CS CYCS LOC221814 S100A1 ANKRD1 HADHB FMO2 LINC01512 NDUFA3 CASQ2 SUMO4 NDUFA8 GNAS
TSPAN12 ANAPC16 RPL13A SMCO1 CYC1 AMPH MRPL15 CFL1 TMSB4X UBA52 NDUFS5 SLAMF6 PPA1 H3P6 RPS27 PLEKHA5 COX5B HMGN3 PPDPF LOC101928476 CERS3 COX16 HNRNPA1P10 KARS1 COX6C
SPRR4 ZNF582 LOC220729 MYL2 MT1H APOBEC2 SLC22A16 ATP5MG RPL31 IFITM2 TSG101 ATP5F1C UQCRQ JTB RPL36A EEF1A2 RPS21 RPL23A MIR1-1HG TMA7 TNNT1 ACSL1 MRPL36 RPL36 TMEM117
RPL7 CUTC HCN3 TMOD4 RPS4X PCBP1 SMIM30 KRT82 NACA4P TRIM36 RPL21 RPL22 NDUFB5 SLC25A36 NXN VBP1 MAMSTR YWHAG CSRP3 PRDX6 PSME1 PPP1R27 EIF3H LOC100506858 CERS2
SULT1B1 HSPA2 EIF1B LOC101928896 RPS11 HNRNPA2B1 TMSB10 TUBA1A RPL14 HDHD5 SDHD XIRP1 SNX3 LOC100287497 BZW2 RPL29 MTCH1 CAP2 SYNPO2L PDZD9 BTF3L4 TSPAN7 FAM217B CFAP70 SNRNP27
CMYA5 CHCHD2 ZRANB2 LOC101927131 SRL ATRX TIPARP-AS1 APOD PSMA6 PFDN5 RPS8 MT1F NDUFAB1 RPS3A TRAPPC4 MAN2A1 RPL27 FLJ36848 BCL6 VHRT SLIRP CAMK1D STIMATE TCEA3 PLA2G2D
COX7B MRPS10 UBB BMF MT1HL1 RPS20 MAP2K1 COX6A2 PLCD4 DET1 RPS17 TSPYL1 PPP1R3A RPS15A IFITM3 RPLP0 LOC728475 ATP5MJ BTF3 RPL12 NDUFB11 SRP14 UBAP2 RAPGEF4-AS1 RPS14P3
POLA1 HINT1 MRPL48 COL1A1 RPL10A PGA3 ARHGEF40 FN1 LOC100507284 RPL35A SDHA HBA1 ATP5PB RPL41 VDAC2 LAMTOR5 FAU H3-3B ANKRD23 NDUFA13 TOB1 STBD1 ETFA ZFP91 FABP5
PKIA RPS6KA1 LOC729658 KCNJ2 SUMO2 KPNA3 PPTC7 SGK1 RAD23A MRPL34 SMAD5 CHCHD10 PIPOX RPL37A WASHC2C SIX1 PPP3CA MT1E NSA2 COX6B1 CDIPT HBB RPL26 TMEM38A MRPS6
CWC15 LOC440602 LURAP1L EFR3A RPL39 ECH1 CRYAB TOMM7 PTPRO SPAG7 RPL34 NUMBL MYOZ1 NRDC COX7C IRF2BPL CES4A SCN1B GYS1 NDUFA12 NRM HSPB3 YARS1 SUCLA2 RETREG1
RPL35 ATRAID MRFAP1 H4C3 LINC01222 HBG2 PABPC3 SERBP1 C10orf71 RPL24 ZCRB1 E2F4 GABARAP VGLL2 RPS13 LGI2 YWHAE IDH1 FITM1 NFIC POPDC3 UQCR10 PSG5 LCN6 DYNLT1
PPDPFL LDHB MANF COX7A1 APOBEC3C EMC6 RPS26 NPHS2 MRPS33 EIF1 BANF1 MBNL1-AS1 RPL15 HNRNPA3 NPIPB5 RPL32 MKNK2 RAD51D RPL11 LGALS1 MTCH2 MYH9 SRP9 TDRG1 ATP5PO
IFITM1 ATP5PD ABCA11P HSD17B4 UQCRB ABRA GNG11 COX5A MDH2 MRPS24 FXYD1 MYH7 MYL11 RPS24 HSPB6 RPS16 RPS15 RPS18 HMGN2 AMN1 RHOQ COX7A2L RILPL1 COL1A2 XIRP2
MSRB1 LOC728825 ADSL FABP4 ITIH2 NCOA4

Down-regulated or lower (269):
OS9 MT-ND4 LYPLA2P1 PKMYT1 PPP3CA-DT SSC5D SNORD123 IER5 LCN12 MT-ATP6 LY6G6F PGAM2 SLC2A1-DT UBC NGRN MIR30C2 LILRB3 STPG3 ASB16 RPL6 INTS8 MYL1 ATP5F1B RBM38 ADIPOQ
CCDC60 RBM24 WWP1 FIS1 POU5F1 C4orf54 HRES1 CSDE1 VDAC1 PIGT MYO18B NCKAP1L ACTC1 BTBD6 MYH1 ACTN2 OAZ2 RPL3L LYPLA2 TNNC2 AMPD1 PHYH DES CNTROB IPO4
TXLNB GAMT LOC100132319 TNNI1 CAPN3 TMEM95 MRPL37 MT-CO3 SGF29 LOC100505608 SLC16A8 ENGASE FAM27E3 GOLGA6L6 HAMP TNNC1 LILRA6 BAG3 NIPSNAP2 GDF2 OAZ1 JSRP1 POU5F1B TRAPPC8 TXNDC12
RPLP0P6 MT-ND2 TBL3 LINC02874 DTX2P1-UPK3BP1-PMS2P11 RHOBTB1 MT-CO2 PALM TRDN EME1 CACNB1 SLC6A18 CHTF18 TUT1 LOC100507395 FKBP5 STAC3 LOC101927604 ESPL1 UTS2R CASQ1 HSPB7 LOC254896 KIAA0894 DDIT4L
CHTF8 FREY1 HLA-G ZFAT RTL9 ATP11B MRC2 SIDT2 PSMD3 ACADM HSPA8 TRIM46 SMTNL1 SLC25A3 ASB2 CLUH SLC24A3 LOC100507630 SVIL CLDN19 MT-CO1 CEBPB PSAP MYBPC1 MFAP4
SRSF5 MT-ND3 PHKG1 IMPDH2 LINC02878 SLC5A5 STRN3 XKR8 VGF HOXB1 GPI GYPC SERF1A S100A9 OSBPL5 GTF2IP1 KLHL41 GNB2 RAB10 GHRH MYL12A SAPCD2 MT-ND6 ATF4 PITX2
FBLL1 NAA50 NMRK2 ENO3 RPS5 PTP4A1 RHOV TMEM121 GAPDH LOC285766 NFE2L1 CHMP1A MGST2 PIM3 GYG1 PGK1 PSMC3 HLA-B PLEKHJ1 TUBA4B NUDT3 TPT1 NDRG2 TMEM222 ACTA1
IQCJ-SCHIP1-AS1 NRAP HHATL ZNF106 SYNPO2 OR1F1 TMSB4Y UCP3 MSS51 ZNF524 C1QTNF1-AS1 MYH4 MALAT1 BMS1P2 NEB EBF4 BIRC7 LIMS2 CD63 TMEM70 OXT CDCA4 RNF4 TEDC1 SLC38A2
LOC100507477 ONECUT3 MXRA8 MEF2C ABCA7 LOC100508591 ALDOA ADGRD2 TPM2 CDK18 PRSS53 CYP46A1 SGO1 AQP1 PCAT19 ANP32CP SUSD6 SELENOW C1QTNF12 LTAP1 KRTAP10-11 UBR3 PNRC1 CA3 H1-0
FHL1 CDC37 ACTB LRRC10B NPIPB15 ADAM15 KRTAP5-8 PPP2R1A KAAG1 COQ8A AP1G2 CAVIN4 CKB GPD1 RPL13AP6 CRAT PDZRN3 NT5C FUT5 MTLN AGL LDHA OR2A7 SORBS1 SPARC
RPS3 CHD5 MYL6 GAPDHP62 ZBTB16 TAC4 MYH2 TPSG1 PLCB3 FTO ACYP2 NHLRC4 ARHGEF1 CEP170B KCNJ18 GOLGA6L10 ARMC5 EEF1A1 GDF1

Gene set: pioglitazone DB01132 human GSE8157 sample 2796
Study: GSE8157
